# fludroxycortide-4702

Organism: Homo sapiens
Source: Enrichr library Old CMAP
Set type: genes differentially expressed after treatment with a drug or compound
Resource: http://www.broadinstitute.org/cmap/

Up-regulated or higher (100):
- A2M (alpha-2-macroglobulin)
- ADARB1 (adenosine deaminase RNA specific B1)
- AFDN (afadin, adherens junction formation factor)
- AKAP13 (A-kinase anchoring protein 13)
- ASAP3 (ArfGAP with SH3 domain, ankyrin repeat and PH domain 3)
- ATP1A2 (ATPase Na+/K+ transporting subunit alpha 2)
- BIRC7 (baculoviral IAP repeat containing 7)
- BLTP1 (bridge-like lipid transfer protein family member 1)
- BMP8A (bone morphogenetic protein 8a)
- BRF1 (BRF1 general transcription factor IIIB subunit)
- BTF3P11 (basic transcription factor 3 pseudogene 11)
- C19orf73 (chromosome 19 open reading frame 73)
- CAMKV (CaM kinase like vesicle associated)
- CCDC87 (coiled-coil domain containing 87)
- CCL2 (C-C motif chemokine ligand 2)
- CD163 (CD163 molecule)
- CD4 (CD4 molecule)
- CD40 (CD40 molecule)
- CD7 (CD7 molecule)
- CDY1 (chromodomain Y-linked 1)
- CLEC4A (C-type lectin domain family 4 member A)
- COL5A1 (collagen type V alpha 1 chain)
- CYP2A6 (cytochrome P450 family 2 subfamily A member 6)
- DGKE (diacylglycerol kinase epsilon)
- FABP7 (fatty acid binding protein 7)
- FZD10 (frizzled class receptor 10)
- GABRA2 (gamma-aminobutyric acid type A receptor subunit alpha2)
- GCNT2 (glucosaminyl (N-acetyl) transferase 2 (I blood group))
- GLIPR1 (GLI pathogenesis related 1)
- GPR37 (G protein-coupled receptor 37)
- GRIK2 (glutamate ionotropic receptor kainate type subunit 2)
- HMG20B (high mobility group 20B)
- HOXA9 (homeobox A9)
- HS3ST3A1 (heparan sulfate-glucosamine 3-sulfotransferase 3A1)
- HSPA6 (heat shock protein family A (Hsp70) member 6)
- IDI2-AS1 (IDI2 antisense RNA 1)
- IFT54 (intraflagellar transport 54)
- LAT2 (linker for activation of T cells family member 2)
- LIMD1 (LIM domain containing 1)
- LIMK2 (LIM domain kinase 2)
- LOC100288640
- LY9 (lymphocyte antigen 9)
- MAFB (MAF bZIP transcription factor B)
- MAL (mal, T cell differentiation protein (MAL blood group))
- MAPK10 (mitogen-activated protein kinase 10)
- MBD2 (methyl-CpG binding domain protein 2)
- MCAM (melanoma cell adhesion molecule)
- MTSS1 (MTSS I-BAR domain containing 1)
- MYL11 (myosin light chain 11)
- N4BP2L2-IT2 (N4BPL2 intronic transcript 2)
- NF1 (neurofibromin 1)
- NRXN3 (neurexin 3)
- PAOX (polyamine oxidase)
- PCK1 (phosphoenolpyruvate carboxykinase 1)
- PHF3 (PHD finger protein 3)
- PHF8 (PHD finger protein 8)
- PIM2 (Pim-2 proto-oncogene, serine/threonine kinase)
- PLA2G1B (phospholipase A2 group IB)
- PPARG (peroxisome proliferator activated receptor gamma)
- PRDM2 (PR/SET domain 2)
- PRKCE (protein kinase C epsilon)
- PSCA (prostate stem cell antigen)
- PYY (peptide YY)
- QKI (QKI, KH domain containing RNA binding)
- RAI2 (retinoic acid induced 2)
- RAPGEF2 (Rap guanine nucleotide exchange factor 2)
- REM1 (RRAD and GEM like GTPase 1)
- RERE (arginine-glutamic acid dipeptide repeats)
- RNF126P1 (ring finger protein 126 pseudogene 1)
- RPS3A (ribosomal protein S3A)
- SBNO1 (strawberry notch homolog 1)
- SCAND2P (SCAN domain containing 2 pseudogene)
- SCGB1D1 (secretoglobin family 1D member 1)
- SCGB2A1 (secretoglobin family 2A member 1)
- SCN2B (sodium voltage-gated channel beta subunit 2)
- SEMA6A (semaphorin 6A)
- SFRP4 (secreted frizzled related protein 4)
- SLC14A2 (solute carrier family 14 member 2)
- SLC22A7 (solute carrier family 22 member 7)
- SLC48A1 (solute carrier family 48 member 1)
- SLC7A8 (solute carrier family 7 member 8)
- SNED1 (sushi, nidogen and EGF like domains 1)
- ST8SIA3 (ST8 alpha-N-acetyl-neuraminide alpha-2,8-sialyltransferase 3)
- SWAP70 (switching B cell complex subunit SWAP70)
- TGM2 (transglutaminase 2)
- TMPRSS6 (transmembrane serine protease 6)
- TUBA4B (tubulin alpha 4b)
- UPK1B (uroplakin 1B)
- UTP18 (UTP18 small subunit processome component)
- VPS53 (VPS53 subunit of GARP complex)
- WNT7A (Wnt family member 7A)
- ZC3H7B (zinc finger CCCH-type containing 7B)
- ZIC3 (Zic family zinc finger 3)
- ZMAT4 (zinc finger matrin-type 4)
- ZNF304 (zinc finger protein 304)
- ZNF44 (zinc finger protein 44)
- ZNF442 (zinc finger protein 442)
- ZNF611 (zinc finger protein 611)
- ZNF750 (zinc finger protein 750)
- ZSWIM1 (zinc finger SWIM-type containing 1)

Down-regulated or lower (100):
ABHD17B, GATA4, ADGRE5, RGS19, POLL, PLEKHM2, LRP5L, SNAPC2, THOP1, CYP26A1, TPST1, DSE, BRINP1, RNF39, TPK1, TBX19, SP1, STARD3, LRIG1, ABTB2, DHX35, WDR62, TCTN1, CCDC9, PARD6A,
CHKB, GUSBP3, CACNA1H, HAMP, HDAC11, EXD3, POMT2, RNF123, EYA3, CDHR2, COCH, C1orf35, AFF4, ACAD10, TNFSF9, SIX1, LYRM9, KIF13A, NOL10, CNR2, TUBB2B, TPT1P8, FBXW12, TAF13, EFNA3,
SPAG7, PMEL, RUSC2, KLF13, FBXO22, LIN7A, NEUROD1, PDE6B, DTX2, OTUB2, PIGN, NEUROD4, RPGRIP1L, JHY, SCUBE2, IL17RA, CD82, DUSP2, HOXA4, FBXW7, LMO2, DOC2A, KMT5A, HYI, TMEM158,
HDAC5, GAN, VASH2, EHMT1, MUC3A, PRKACG, MITF, DNAJC28, FRK, NPTX1, ADCY6, CYP1A1, DNAL4, HSD17B14, OR7E47P, GLRA1, TMC7, CIDEC, LOC202181, SLC12A8, WLS, ARID3B, GINS4, TNKS2, NDUFAF7
